Organism: Homo sapiens
Source: Enrichr library LINCS L1000 Chem Pert
Set type: genes differentially expressed after treatment with a drug or compound
Resource: https://clue.io/

Up-regulated or higher (78):
- CLEC1B (C-type lectin domain family 1 member B)
- DNMT3L (DNA methyltransferase 3 like)
- FERMT2 (FERM domain containing kindlin 2)
- PLCE1 (phospholipase C epsilon 1)
- CBLL1 (Cbl proto-oncogene like 1)
- DUSP22 (dual specificity phosphatase 22)
- CLN3 (CLN3 lysosomal/endosomal transmembrane protein, battenin)
- COPS7A (COP9 signalosome subunit 7A)
- FGF21 (fibroblast growth factor 21)
- BMP7 (bone morphogenetic protein 7)
- APOE (apolipoprotein E)
- AKR1C2 (aldo-keto reductase family 1 member C2)
- AMZ2 (archaelysin family metallopeptidase 2)
- DPT (dermatopontin)
- CACNA1D (calcium voltage-gated channel subunit alpha1 D)
- FADS1 (fatty acid desaturase 1)
- JUN (Jun proto-oncogene, AP-1 transcription factor subunit)
- CHRDL1 (chordin like 1)
- SNCA (synuclein alpha)
- NAXD (NAD(P)HX dehydratase)
- ALDH9A1 (aldehyde dehydrogenase 9 family member A1)
- MISP (mitotic spindle positioning)
- DNAH3 (dynein axonemal heavy chain 3)
- CXCL10 (C-X-C motif chemokine ligand 10)
- EDA (ectodysplasin A)
- ARHGAP28 (Rho GTPase activating protein 28)
- DSG2 (desmoglein 2)
- ALDOA (aldolase, fructose-bisphosphate A)
- ABCC6 (ATP binding cassette subfamily C member 6)
- CCL25 (C-C motif chemokine ligand 25)
- DNAI2 (dynein axonemal intermediate chain 2)
- PTK2B (protein tyrosine kinase 2 beta)
- GNB5 (G protein subunit beta 5)
- CCNA2 (cyclin A2)
- ADH5 (alcohol dehydrogenase 5 (class III), chi polypeptide)
- CXCL11 (C-X-C motif chemokine ligand 11)
- CACYBP (calcyclin binding protein)
- CCDC144A (coiled-coil domain containing 144A)
- CBFA2T2 (CBFA2/RUNX1 partner transcriptional co-repressor 2)
- CPD (carboxypeptidase D)
- ZC3H7B (zinc finger CCCH-type containing 7B)
- CDHR1 (cadherin related family member 1)
- HERC5 (HECT and RLD domain containing E3 ubiquitin protein ligase 5)
- ARHGAP12 (Rho GTPase activating protein 12)
- CEP76 (centrosomal protein 76)
- VAV3 (vav guanine nucleotide exchange factor 3)
- EP400 (E1A binding protein p400)
- CA12 (carbonic anhydrase 12)
- ASCL1 (achaete-scute family bHLH transcription factor 1)
- CLCN7 (Cl-/H+ antiporter 7)
- CDH3 (cadherin 3)
- SDHAF3 (succinate dehydrogenase complex assembly factor 3)
- RAP1GAP (RAP1 GTPase activating protein)
- CRY2 (cryptochrome circadian regulator 2)
- POLD4 (DNA polymerase delta 4, accessory subunit)
- PLS1 (plastin 1)
- IFNA2 (interferon alpha 2)
- COL1A1 (collagen type I alpha 1 chain)
- PRB1 (proline rich protein BstNI subfamily 1)
- CD4 (CD4 molecule)
- SPP1 (secreted phosphoprotein 1)
- ERLIN1 (ER lipid raft associated 1)
- TRAPPC3 (trafficking protein particle complex subunit 3)
- ADA (adenosine deaminase)
- DLGAP4 (DLG associated protein 4)
- KLHDC2 (kelch domain containing 2)
- PPM1B (protein phosphatase, Mg2+/Mn2+ dependent 1B)
- CRYGB (crystallin gamma B)
- FAIM (Fas apoptotic inhibitory molecule)
- CROCC (ciliary rootlet coiled-coil, rootletin)
- CLPX (caseinolytic mitochondrial matrix peptidase chaperone subunit X)
- ARHGEF15 (Rho guanine nucleotide exchange factor 15)
- C2orf68 (chromosome 2 open reading frame 68)
- BATF (basic leucine zipper ATF-like transcription factor)
- FBXO11 (F-box protein 11)
- C2CD5 (C2 calcium dependent domain containing 5)
- ASRGL1 (asparaginase and isoaspartyl peptidase 1)
- NOTCH1 (notch receptor 1)

Down-regulated or lower (17):
- ADAMTS7 (ADAM metallopeptidase with thrombospondin type 1 motif 7)
- ATP6V0A1 (ATPase H+ transporting V0 subunit a1)
- BCL7A (BAF chromatin remodeling complex subunit BCL7A)
- BTBD7 (BTB domain containing 7)
- CACNG2 (calcium voltage-gated channel auxiliary subunit gamma 2)
- CALU (calumenin)
- CLTB (clathrin light chain B)
- DPF2 (double PHD fingers 2)
- GABBR1 (gamma-aminobutyric acid type B receptor subunit 1)
- GFI1B (growth factor independent 1B transcriptional repressor)
- IFNA14 (interferon alpha 14)
- IFNA16 (interferon alpha 16)
- ITCH (itchy E3 ubiquitin protein ligase)
- NPAS2 (neuronal PAS domain protein 2)
- PTPRC (protein tyrosine phosphatase receptor type C)
- STAT5B (signal transducer and activator of transcription 5B)
- TRIB1 (tribbles pseudokinase 1)

Gene set: CPC003 PC3 24H-penfluridol-10.0
